Set: CRCGN010_HEPG2_24H:H21
Species: Homo sapiens
Database: Harmonizome dataset Carcinogenome Chemical Perturbation Carcinogenicity Signatures
Description: etodolac 10.0 um perturbation at 24 h in HEPG2 (Carcinogenome)
Set type: small molecule perturbation
Association: gene-small molecule perturbation associations by differential expression of gene following small molecule perturbation
Measurement: gene expression by L1000 assay

Increased expression (33):
EPN2, NUDT9, UBQLN2, MCOLN1, CHN1, TATDN2, ATP11B, CSK, MYLK, TIAM1, LCN2, LYN, LOC122526780, EVL, PPARG, CCNF, FZD7, INTS3, CDC45, KDM5A, TREM1, HLA-DMA, GSTZ1, CCNA1, INPP4B,
EPHA3, MAPK7, KLHL9, PLSCR1, JADE2, ACVR2B, CUEDC1, GPATCH8

Decreased expression (22):
- ADI1 (acireductone dioxygenase 1)
- ZDHHC6 (zDHHC palmitoyltransferase 6)
- HSD17B11 (hydroxysteroid 17-beta dehydrogenase 11)
- COG7 (component of oligomeric golgi complex 7)
- TARBP1 (tRNA guanosine 2 -O-methyltransferase TARBP1)
- IARS2 (isoleucyl-tRNA synthetase 2, mitochondrial)
- LDHD (lactate dehydrogenase D)
- NISCH (nischarin)
- DSG2 (desmoglein 2)
- HACD3 (3-hydroxyacyl-CoA dehydratase 3)
- SLC7A5 (solute carrier family 7 member 5)
- NT5DC2 (5'-nucleotidase domain containing 2)
- CTNND1 (catenin delta 1)
- MAP4K4 (mitogen-activated protein kinase kinase kinase kinase 4)
- DNAJA3 (DnaJ heat shock protein family (Hsp40) member A3)
- ZNF586 (zinc finger protein 586)
- PEG10 (paternally expressed 10)
- CHIC2 (cysteine rich hydrophobic domain 2)
- GDF15 (growth differentiation factor 15)
- TIMELESS (timeless circadian regulator)
- CYP11A1 (cytochrome P450 family 11 subfamily A member 1)
- TP53BP2 (tumor protein p53 binding protein 2)
